BRD-K50677542
Homo sapiens, Harmonizome dataset LINCS L1000 CMAP Chemical Perturbation Consensus Signatures

Set type: small molecule perturbation
Association: gene-small molecule associations by differential expression of gene following small molecule perturbation
Measurement: gene expression by L1000 assay

Increased expression (358):
SCCPDH, ETFA, KCNV1, STK25, AAK1, NDUFA10, SERTAD3, KRTAP4-7, ANKRD34C, FOXN2, OR2W1, RPL38, CTAGE1, BDH1, CACNB2, APOBEC1, SNRPF, DLGAP2, BTBD8, RIC3, IFNA14, TLR8, SLC2A4RG, IFNA4, MYH8,
RPA4, OLA1, GABRA1, MC2R, IFNA21, IFNA10, PRDM9, SCGB1D1, TAS2R16, SNAP91, POU1F1, LAG3, STX1A, CNKSR2, DIRAS2, LGALS4, MC5R, ITGB1BP2, DLG2, BAIAP2L2, CCRL2, GRM7, IFNA16, NIPSNAP3B, KIAA1549L,
OR6A2, IFNA7, PLEK2, NMBR, LIPG, GNB1, C1orf115, GPA33, TRIM48, BSN, SERPINB1, NME1, RPS25, COX6C, PDE1C, GNG13, MYL4, GNRHR, HMGB1, TPX2, LRRTM4, ZIC3, MGAT4C, TSHR, PFN1,
GTPBP10, UGT2B28, C1orf105, RAB40B, TBCA, MSTN, CBLN1, MYBPH, TRPC5, EI24, HAO2, FCN1, EDEM2, GRM5, CEACAM6, UCKL1, KIAA0408, ZFY, VPS53, H2AX, EIF4EBP1, TXNRD1, RPL26, HLA-F-AS1, FSHR,
FKBP15, RALA, RNF19B, HTR2A, CD200, ESD, ZNF695, CUL3, EIF3M, CDH13, MYO15B, KCNB1, NPVF, SCN3B, GAL, PCDHGB6, CLEC1A, IGBP1, NR1I2, PPBPP2, MDH2, ATP5PD, ATG10, NSUN5, KLF8,
PADI4, SLC25A38, RPS17, RNF128, RAPGEF4, CADM3, RAVER2, KMO, IFNA5, H2BC14, LRRC31, LPAR4, HJURP, LDB2, GPLD1, ARPC2, FLI1, ADGRB3, SCLY, ADAMTS6, ASCL3, FRMPD4, PPP1R14D, EIF3H, MTMR11,
ARPP21, ART4, PCSK2, CHD2, CLEC4E, PTMA, MYH3, CD68, MPO, CYP7A1, CCL7, BMP7, ZNF682, GUCY2C, DYSF, CHODL, NOX3, GRM1, ZNF507, C2CD2L, SH2B1, ATP5F1C, COL21A1, VDAC2, ZNF80,
B3GALT2, MTMR8, ATP5MG, SF3B1, HNRNPA3P1, HIGD2A, PGF, PCBP2, GH2, IMPA2, LHCGR, PRG2, KBTBD11, USH1C, SUB1, GNAS, GABRA6, TSHB, MTMR14, OR2B2, ZNF250, CARS2, SLCO1C1, CSH1, PCLAF,
BMX, PLSCR4, MAS1, NUDT15, GPR22, RHOB, HECW1, EIF4H, SEPTIN2, PRKG1, RPL22, RNASE2, MC4R, VIP, IGSF6, SLC2A3, WRNIP1, GSE1, WDR45B, HTR1E, NOC2L, TAAR2, PPFIA2, LAD1, UQCR10,
MRPL4, LAMP5, UQCRH, NEB, IRAK3, ACTA1, CADPS, AAMP, CERS6, TUBB2A, F2RL2, NPTN, RPS8, H3C1, MYOZ2, TPM1, RAP1GAP2, ATP1B4, MYF5, ZNF345, H2BC3, ACE2, USH2A, KIF5A, GABRD,
EIF4B, ARPC1A, ITM2B, SCAMP5, TNNT2, EIF1, NEUROD6, GPX5, ADRM1, PROCR, NALF1, OR12D3, SPATA31F2P, RGS7, CRTAM, TBC1D29P, S100A14, SAMD4A, ADGRE3, FPR2, LRP1B, ELAVL4, NCKAP1, TRPC4, PPP4C,
EEF1B2, ZNF780B, LRCH1, TAS2R1, COX8A, PIN4, DIAPH3, AK5, GRM6, DDAH1, TAS2R7, GYPC, DENND2D, EIF3D, NSUN7, GLRA1, PDE12, RBMY2FP, CDH17, RPS6KA6, SNX29P2, RSL1D1, H3-4, CA1, PCDHA6,
HBD, SLC8A2, LRRC2, TEX12, GPR50, CDKL5, RTN4, LRRC37A4P, OR2J2, MYRIP, THAP4, MEF2C, BCS1L, ADSL, DPY19L2P2, DDX3X, SNRPA, RIT2, SPO11, TBR1, PWAR5, RIMBP2, NUCLEOLIN, HPCAL4, BST1,
SPRYD7, SLC17A7, CSHL1, GHRHR, APLP2, CC2D2B, LTA4H, PRDX1, MEFV, SIRT7, ATRNL1, AKR1B10, AJAP1, RGS4, CCL8, COL4A1, TEX15, SLC26A4, JUNB, CHRNA1, IRF8, JUP, FAM13A, LGALS13, TMEM11,
MACROH2A1, TOPORS, ACTB, COX4I1, LINC00588, ZNF675, OR52A1, EIF3L

Decreased expression (290):
PPIA RPS18 DNAH3 PDE9A RPS23 DDX52 UPK1B HOXA1 HDAC3 PDIA2 RPL37A RPL23A IRF4 PIWIL2 DST LPCAT3 ANPEP GOLM1 POU3F4 ROPN1B NKX6-1 HOXD10 MCCC2 DNALI1 TRIM38
PRRX2 CELA2A MTOR DVL3 RBPJL TATDN2 TBP HLA-DMA PDSS2 HADHA HOXD11 CELA2B LRBA RPL32 VGLL1 COASY TSNAXIP1 ADAMTS2 ACACA EFHC1 USP20 ELF5 ALOX15 EEF1AKMT2 IFT140
CTRC FNDC8 LANCL2 MTMR1 SCNN1B DYNC2H1 PRKD3 KCNQ4 INS SLC18A3 AQP7 KIF2A C22orf31 PARD6B CRYGC PINK1 FBLN1 TPSD1 SLC22A5 NUP93 MRTFB RPL7A NBR2 CYP2A13 NAAA
ERICH1 ZHX3 ZNF587 TP53BP1 MDC1 CCDC33 PSME4 PDIA5 MSMB ZNF562 HOXD9 MEPE CELP MATN4 RPS6KB2 MUC1 H1-2 IL1R1 ZNF672 KRT17 STEAP1B ZMYM3 PTPRU CCN5 PANK2
DZANK1 CBR3 NOX5 TOMM34 IQCE OR51E2 RPS10 CLBA1 MAPK9 MCUR1 ASTN2 TMPRSS2 TRPV4 PCYOX1 TEKT2 AQP6 OXT SYNRG EML1 WRN POLR2B ALDH18A1 SCGB1A1 TULP1 DONSON
TP63 CIDEC UNC119B SEMA6C WIF1 ZMYND10 IFT56 EGFR MECOM DNAJB12 PDXK AHI1 HEG1 DPEP3 DHX58 SCN5A TMEM165 RHOBTB3 SLC6A2 HROB JMJD7 FER EFCAB6 EFEMP1 PNLIPRP1
FGF6 WNT6 ANGPTL2 MIPEP DECR1 CTRB2 GAS1 DLX6 INPP1 TAF6L BRAF RAB21 CFAP46 PITX3 PRRX1 PDCD2 LEF1 ELN TMEM231 SLC35E1 S1PR2 CHN1 HOXD3 PRELP TUBA4B
GPR161 PRSS23 SLC13A4 TUT7 IGSF3 EIF4G3 SLC16A5 PAX2 KCNH4 IL18BP CCT6B BTN3A2 PSMB10 NUDCD3 TSSK1B SMAD6 PLCH2 UBE2L6 TSPAN1 AQP5 CCDC40 COPZ2 SHOX OSBP2 PBX2P1
PIGT GLT8D2 B9D2 CDC14B GOSR1 PRSS1 ACTR1A ROM1 DNAI2 JPT2 TRPC2 POLG2 SPHK2 ASAP3 FGFR3 TDP1 ANKFY1 CTSZ SLC22A8 ATP7A KRT15 SLC6A7 SH3BP5 URB1 HNF1B
NCK2 CRYBB2 CPA1 ZNF8 CHD3 FBLN5 DSG2 FOXJ1 BCL7B CCL22 TERF2 ADAMTSL2 PRRG2 AQP3 MAST4 TSPYL5 MR1 LPAR1 KRT5 BATF DENND2B C10orf95 A4GALT OSMR RNF141
ZFHX3 AKT1 TRAF3 BCAS3 DCLRE1A SERPING1 TNXB MEIS2 MAP3K4 TTC23 OLFML3 NPAS2 FKBP9 POM121 CHPF2 IBA57 ERG28 FBXO22 RUNX3 MIOS RWDD2B S100A3 ZNF629 CROT PHKG2
FOXC1 EPS8L1 ZBTB39 SF3B4 NR2F6 FAM174B PTGES AEBP1 HS2ST1 CCDC70 CUZD1 NUDT4 OGFOD2 DAAM2 MRPL28
